# MGS1047 Murine C2C12 myotube 3d diff v 0d diff GSE51883

Organism: Mus musculus
Source: Enrichr library SysMyo Muscle Gene Sets
Set type: genes differentially expressed in disease samples or models against controls
Resource: http://sys-myo.rhcloud.com/

Up-regulated or higher (159):
Srpk3, Nrep, Adamts5, Hspb2, Myh7, Mef2c, Adss1, Tmem38b, Mybph, Lincmd1, Ypel3, Myhas, Tcp11x2, Myh1, Gadd45a, Pygm, Grtp1, Pdlim3, Rbm24, Porcn, Islr, Plpp7, Tnnt1, Pgam2, Nid2,
Casq1, Smpx, Mamdc2, Casq2, Svil, Mylpf, Cd36, Nrap, Phf10, Sgca, Dclk1, Calml4, Klhl41, Tspan32, Cdkn1a, Tgfb3, Cavin2, Atp2a1, Hjv, Cav3, Unc45b, Txlnb, Ccn3, Tnni2, Mospd1,
Sgcg, 1110002E22Rik, Col6a1, Cfap52, Gulp1, Ckm, Tnni1, Prkag3, BC051019, Myh8, Slc40a1, Klhl40, Herpud1, Atp2a2, Fyn, Gpr155, Erbb3, Serpinb9g, Cox8b, Ablim3, Bmp4, Mymk, Gpt2, Mylk4, Cyb5r1,
Rab40b, Trdn, Myog, Selenop, Cacng1, Itgb1bp2, Lmod3, Col1a1, Tnnc1, Tecrl, Fst, Aspn, Chrng, Dapk2, Rilpl1, Ms4a4d, Myom3, Tmod1, Igdcc4, Myoz2, Tm6sf1, Reep1, Cp, Fap, Fgf21,
Tmem182, Myl4, Cdh13, Cap2, Myh4, Ankrd2, Pfkm, Otog, Ldb3, Ttn, Lmod2, Hspb7, Bin1, Tnnc2, Trim54, Aamdc, Tnnt3, Rap1gap2, Stac3, Dysf, Tmem38a, Actc1, Mymx, Trim63, Col6a2,
Fam20a, Tspan13, Myh3, Tceal7, Tsc22d3, Gprc5c, Pbxip1, Atp1a2, Actn3, Cavin4, Cox6a2, Nfe2l1, Rtn2, Macrod1, Cacna1s, Srl, Eda2r, Neb, Ogn, Mustn1, Csrp3, Pacsin3, Plaat3, Ryr1, Enpp1,
Dlgap4, Dhrs7c, Map1lc3a, Ccdc141, Slc2a6, Dcn, Synpo2l, Myom2, Apobec2

Study: GSE51883
